Lamtor2 KO mouse GSE24461 sample 1206
Mus musculus, Enrichr library Gene Perturbations from GEO

Study: GSE24461
Set type: genes differentially expressed after knockdown, knockout, mutation or overexpression of the named gene
Resource: http://www.ncbi.nlm.nih.gov/geo/

Up-regulated or higher (214):
1700018L02Rik, 2310001H17Rik, 2310035P21Rik, 2410022M11Rik, 2900064B18Rik, 4833411C07Rik, 4930518I15Rik, 4932439E07Rik, 5330406M23Rik, 5730411F24Rik, 9530006C21Rik, A1cf, A930036K24Rik, AA408213, Abhd18, Adh4, AI594671, Akr1b1, Aldh7a1, Amacr, Aph1c, Apoa4, Aqp4, Arl15, Arl4d,
Arsa, Asic5, Atp11c, Atp6v0e2, B3galt1, Bbc3, BC024137, BC026600, Bcl6, Bik, C730027H18Rik, C8a, C8b, C9, Ca1, Cap2, Carmil1, Catsperd, Ccdc126, Cdk5rap1, Ces2b, Ces3b, Cfh, Cfhr1, Chpt1,
Clec2h, Cmah, Cnmd, Cnr2, Col27a1, Colec12, Cpeb2, Ctcflos, Ctse, Cyp26a1, Cyp26b1, Cyp2b10, Cyp2c23, Cyp2c54, Cyp3a41b, Cyp46a1, Cyp4a12a, D18ERTD232E, D3Ertd108e, D9Wsu90e, Dct, Ddit4, Decr2, Depp1, Dnai1,
Dnmbp, Dsg2, E030016H06Rik, Eef1akmt2, Efna1, Egfr, Elobl, Elovl3, Enpp1, Esco1, Etfbkmt, Extl1, F3, Fam174b, Fendrr, Frmd4b, Fst, Fzd8, G6pc1, Gadd45g, Gbp2b, Gdpd3, Gm11266, GM19491, Gm2788,
Gm6756, Gm7969, Gpcpd1, H2-Q8, Hapln4, Hddc3, Herc6, Hsd3b2, Ift70b, Igf1, Igfals, Igfbp1, Igfbp5, Ip6k2, Irs2, Keg1, Khnyn, Lcn2, LOC100048884, LOC100505027, Lpin2, Lrg1, Mia2, Mindy2, Mt1,
Mtmr7, Mup10, Mup3, Mup5, Mup7, Nat8, Nat8f2, Nat8f5, Necab1, Nfil3, Nhlrc1, Nmrk1, Nox4, Nrep, Nucb2, Nudt7, Nxt2, Oasl1, Orm2, Orm3, Pik3c2a, Pik3c2g, Pim3, Plekhb1, Ppp1r10,
Ppp1r3e, Ppp1r3g, Prdx2, Cap1, Qprt, Rab23, Raet1a, Rarres1, Rassf5, Rcc1, Ren1, Rnd1, Rps4l, Rtn4rl1, Saa1, Saa2, Sec24d, Serpina12, Serpina3k, Serpina4-ps1, Setd4, Setdb2, Slc10a2, Slc16a7, Slc22a30,
Slc22a7, Slc25a25, Slc25a33, Slc2a5, Slco1a1, Snai2, Snhg11, Spsb4, Srd5a1, Stard13, Sult3a1, Sult5a1, Susd4, Tfb1m, Tff3, Tgm1, Timmdc1, Tmem45a, Tpmt, Trib3, Trip4, Trp53inp2, Ttc39c, Ubiad1, Ugt3a1,
Wfdc21, Wnt4, Wsb1, Xaf1, Xlr3b, Xlr4c, Zap70, Zfp395, Zfp455, Zfp760, Zfp809, Zfp949, Zfp991, Zkscan1

Down-regulated or lower (384):
1700023H06Rik 1810053B23Rik 2010109K09Rik 2210016H18Rik 2210039B01Rik 4633401B06Rik 4733401A01Rik 4833423F13Rik 4930529C04Rik 4930579G24Rik 6030451C04Rik 6430706D22Rik 6720403M19RIK 6720422M22Rik 8030494B02RIK 9330161A08RIK 9530067D14Rik 9630050E16Rik 9930031P18Rik A430108E01RIK A930018M24Rik Abcb1b Abcc4 Abhd10 Abhd14a
Ackr3 Acnat2 Acta1 Actc1 Actn2 Actn3 Adgre1 Adgre4 Adh6-ps1 Adrb2 AI467606 Akap12 Akr1b7 Akr1c18 Ampd1 Angptl8 Ankrd23 Arhgap11a Arhgef26 Arrb1 Arrdc3 Atp1a2 Atp2a1 Aurka Axin2
Bag3 Baz1a BC021614 BC048546 BC062258 BC094435 Bend3 Birc5 C130015C19 C130057M05Rik C1qa C1qc Ca2 Camsap3 Casq1 Ccl21a Ccl5 Ccl6 Ccna2 Ccnb1 Ccnb2 Ccnd1 Cd14 Cd209g Cd52
Cd5l Cd68 Cd74 Cd99 Cdc20 Cdca3 Cdca5 Cdca8 Cdk1 Cdkn3 Cdr2 Cenpf Cenpm Cenpq Cep85 Cerk Ces2c Chd3 Chka Cish Ckap2 Ckb Ckm Ckmt2 Clec4a3
Clec4n Cmya5 Col4a1 Cox6a2 Cox6b2 Cox7a1 Cox8b Crym Csrnp2 Ctla2a Ctla2b Ctss Cux2 Cxcl10 Cxcl9 Cyba Cybb Cyp17a1 Cyp2b13 Cyp2c39 Cyp3a16 D10Ertd638e D17H6S56E-5 D1Ertd75e D5Wsu152e
Ddah1 Ddit4l Dennd2b Dll1 Dph5 Dusp6 Eci3 Ect2 Elovl6 Eno3 Ezh2 F630007L15Rik Fabp3 Fabp7 Fam241a Fbxo5 Fcer1g Fcgr4 Fcna Fhad1 Fhit Flna Folr2 Foxa2 Foxa3
Fpr1 Fstl1 Gas2l3 Gbp10 Gbp2 GM19270 Gm19313 Gm19966 Gm7334 Gpihbp1 Gsta1 Gsta2 Gstm2 Gstm3 Gzmb H19 H2-Aa H2-Ab1 H2-Eb1 H2ac23 H2az1 H2bc21 Hacd4 Hao2 Heg1
Hhex Hjurp Hk2 Hmmr HPVC-PS Hrc Hsd3b3 Icam1 Id1 Ier2 Iffo2 Ifi27l2a Igha Ighg Igkv6-23 Igkv8-30 Il2rg Inhbb Inhbe Irf8 Irs1 Itgb1bp2 Jchain Jdp2 Jun
Kbtbd11 Kif20a Kif22 Klf10 Klf2 Klf4 Knstrn Lama1 Lamtor2 Ldb3 Ldhb Lepr Lgals1 Lgals3 Lig1 Lig4 Lilrb4a Lmcd1 Lmod3 LOC100504898 LOC100504949 LOC102639841 LOC552882 LOC552902 Lpl
Lst1 Ly86 Lyve1 Lyz1 Lyz2 Mad2l1 Gck Mapkapk3 Marco Mb Mcm2 Mcm5 Mcm6 Mcm7 MGC7817 Mid1ip1 Miip Mki67 Mlf1 Mlh1 Morc4 Mpzl1 Mybpc1 Mybpc2 Myh1
Myh2 Myh7 Myl1 Myl2 Mylpf Myom1 Myom2 Myot Myoz2 Ncapg2 Ndel1 Neurl1b Ear2 Nrap Nuak2 Nuf2 Nusap1 Ocel1 Olfml1 Pbk Pcp4l1 Pde6c Pdzk1ip1 Pecam1 Pgam2
Phlda3 Phtf1 Pilrb1 Pirb Pkia Pkm Plet1os Plin4 Pltp Plxnb1 Pmf1 Ppbp Ppm1m Ppnr Ppp1r27 Ppp1r3b Pprc1 Prc1 Prdm15 Prelid2 Prim1 Prom1 Prxl2b Ptgr1 Pvalb
Pmp22 Pygm Racgap1 Rap1gap2 Rbm45 Rcan1 Rcan2 Rdh9 Rell1 Rerg Rnf170 Rpia Rpl3l Rrm2 Rtn2 Ryr1 Sap30 Scd2 Sdc4 Selenoh Serpina3g Sertad1 Sh3bgrl3 Shcbp1 Shld2
Slc15a3 Slc22a27 Slc22a29 Slc25a4 Slc39a5 Slfn2 Sln Smoc2 Smpx Snhg3 Xdh Sox18 Spink1 Sprtn Srl Stmn1 Sult1e1 Susd2 Sybu Tacc2 Tagap1 Tbc1d10b Tbx3 Tcap Tcea3
Tcf19 Tedc2 Tgtp1 Thbd Thumpd1 Tifa Timd4 Tmcc2 Tmem182 Tmem218 Tmod4 Tnnc2 Tnni2 Tnnt1 Tnnt3 Top2a Tpm2 Trim30a Trim30d Trim59 Triobp Ttn Tyrobp Ube2c Ube2o
Ube2u Vldlr Vwf Wfdc17 Wipf3 Wnt2 Rad51 Zbtb16 Zswim1
